TREX1
Homo sapiens, Harmonizome dataset LINCS L1000 CMAP CRISPR Knockout Consensus Signatures

three prime repair exonuclease 1. This gene encodes a nuclear protein with 3' exonuclease activity. The encoded protein may play a role in DNA repair and serve as a proofreading function for DNA polymerase. Mutations in this gene result in Aicardi-Goutieres syndrome, chilblain lupus, Cree encephalitis, and other diseases of the immune system. Alternative splicing results in multiple transcript variants. [provided by RefSeq, Sep 2012] (NCBI Entrez Gene Database, 11277)

Link: https://ncbi.nlm.nih.gov/gene/11277
Set type: gene perturbation
Association: gene-gene associations by differential expression of gene A following perturbation of gene B
Measurement: gene expression by L1000 assay

Increased expression (249):
GAPDH, KRT19, GNA11, TIMP3, COMP, DNMT3A, PRDX2, TOX3, WASF1, SLC38A1, DDAH1, PHACTR2, TSPAN13, SLC3A1, AKR7A2, TBL1X, FBLN1, OLFM1, MAOA, SFTPB, CUX1, SLIT2, SKP2, CEACAM6, CTSZ,
HOXC6, PENK, TGM2, SMC1A, EML3, MN1, DKFZP586I1420, SLC37A4, ASS1, LRP5, HAUS3, ADGRF5, STK39, KANK2, SMAD7, PROM1, PTGIS, CCNG2, ADIRF, LPCAT1, KIF20A, PTPN13, HMGB1, WASL, STK26,
CBX6, MET, CHKB, CCDC85B, GALNT11, RACGAP1, TMT1A, SC5D, CYB5R3, FAM3C, PANK3, TMEM106B, ISYNA1, SERPINF1, EHD3, TSPAN12, NPTN, RARRES2, FIS1, TOPORS, ARID1A, SLCO4A1, COL4A3, KCNS3, RNF6,
NDUFA6, DPM3, ARMCX3, MAP7, PFDN4, EYA1, RBL2, HDHD5, VCAM1, FUCA1, GPNMB, FAM13A, GNG11, LAMA5, AGR2, DBF4, RXRA, SEC24D, DENND1B, GNG10, DNMT1, NAA40, HOXC10, CDK13, HIRA,
LBR, INSIG1, NNT, ZNF331, CREB1, IPO13, ELN, SMARCC2, PKD2, MTRR, CDK8, NOTCH1, GMCL1, GSTA1, CXCL9, PPP1R3C, PRKCB, GET1, PMP22, PTGER4, RPRD2, DEGS1, ZCCHC14, OTUD3, MID1,
DLG1, STK25, CSAD, ADCY9, HMGN4, CALD1, GALNT14, TRIB2, ACTR2, DGS2, CEBPA, LGR4, MIOS, CDH11, TENT4A, SLC35D1, TMEM134, ADCY1, RBX1, CKAP2, PURA, ZNF423, SKIC2, FZD2, KIF1A,
EPS8, RGS13, MRPL12, LIMCH1, ATMIN, KRAS, APLP2, SLC6A8, ANKRD17, MGP, OSBPL10, TPSAB1, THAP9-AS1, FAM120A, SMYD3, LAMB1, ADARB1, SDC2, CITED2, NUP50, SCD, CCDC92, RAD23B, EFEMP1, SIKE1,
CPB1, PHTF2, PDE9A, BRINP1, SERPING1, CAMKK2, RAMP1, NYNRIN, SCAF11, FNDC3A, THSD7A, PCP4, TMEM158, ECT2, WSB1, KIF14, BAG2, EIF1AX, GOLGA8A, HIC2, DUSP2, HES1, SFTPD, GLS, CCND1,
NUDT1, PPP1R1A, AHDC1, RBPMS, NDUFA5, GRAMD4, KLHL23, ABCC5, GSE1, DDX39A, PAXIP1, INPP5A, SCAF4, LSS, FASTKD3, SMURF2, KDELR3, LRBA, PDE10A, GRK2, MACROH2A1, SEC23A, FUBP1, GTSE1, CHN1,
IFT81, LDOC1, TRAF5, NUP160, SUZ12, CBX3, XYLT1, FGFR3, MAD2L1, SACM1L, CRLF1, TWF1, TPP2, ESPL1, AKT1, DMBT1, KIAA0930, NBL1, GATA2, ANKRD36, HMGB3, FAM149A, AKAP9, AP5M1

Decreased expression (249):
PUF60 CA2 FABP7 TUBB2A CX3CR1 S100A7 MT1X TSPAN8 PITX3 MYBPC1 TYRP1 LTF CALML5 GPM6B MT1F PADI2 ABLIM1 OXTR EIF5A ATF3 ANXA1 PLP1 PEG3 PI3 SRPX
MMP1 SOX9 ALCAM AKR1B10 TM4SF1 BCL2A1 NEBL MARCKS KLK10 MT1HL1 MT1H SERPINA1 IFI27 IFIT3 LORICRIN GABRP KYNU HBB KRT14 TM9SF3 SNCA ARID4A MT1G AQP3 TARP
SELL ISG20 RCAN1 CHI3L2 AGT DEFB1 KRT5 CXCL8 RNASET2 SLPI S100A8 UGT2B28 HEY1 NSG1 CLDN8 TRIM16 IL15 KLK7 MYOF KLK6 LGALS3BP DRC9 MT2A LGALS13 LY6D
F3 CSTA SERPINB2 CLIC5 FCGBP TCN1 SLC4A4 MX1 GJA1 MME PTPRZ1 CORO1A SCGB2A1 MYO1C FAR2 PPIF TNFSF10 PLAUR MT1E KRT1 DNAJA3 PMP2 RSL1D1 TCF7 PDZK1IP1
DSG1 GPRC5B POPDC3 IFI44L MX2 CXCL5 PSAP DLK1 SAT1 RGS10 LMCD1 TRAF3IP2 S100A9 KLK5 NPIPB3 KLK8 PRKCQ PLIN3 PALMD IFIT1 USP7 S100A12 CLTB RNASE2 IL32
MNDA ALOX5AP RELB S100P OPTN CXCL12 EIF4EBP1 EGR3 GASK1B BAMBI MRPL19 TNFAIP3 CTSS ACAA1 GUCY2C GIMAP4 OASL DDX11 WWTR1 C3 ANO10 ANK2 CRIP1 LCP1 AK4
SLC39A4 OPHN1 HSPA1A SPARCL1 DKK1 MUC5AC SPARC RAB11FIP1 CCL20 MCL1 ARG1 FGFR1 FGF1 CAPN3 FOSL1 FAM171A1 NRCAM EGR2 CD36 SLC22A4 TNIP1 CALML3 HSPA2 NTRK2 IFI6
IFI44 MSLN PDCD4 FANCA FAM107A LCN2 SLC18A1 ADAT1 KRT2 CDKN1A TRMT2B SERHL2 C8orf33 RIPK2 CD93 TCEA1 STEAP1 IFI35 KLF6 CYBB MAL HAL PODXL CARHSP1 ADAMTS5
C1orf115 RASSF2 HERC5 SP110 HSPA6 PTPRN2 CD59 KRT23 C5AR1 NIBAN1 BHLHE41 IER3 ITIH2 VNN2 KLF4 OLFML3 SORD BEX3 ABHD5 SERPINB8 AIF1 SLAMF7 GLDC NCF2 VNN1
KRT6B TUBB2B SPINK5 ABCA8 CTSG CRYAB ZIC1 SLN AZGP1 WNT5A FCN1 WARS1 KIFAP3 SYNM AZIN1 CYC1 OAS1 NOLC1 DDIT4 GPM6A MMP7 A2M TNNC1 SRPX2
